Gene list: Alpha-Naphthoflavone-80 mg/kg in CMC-Rat-Liver-91d
Species: Rattus norvegicus
Database: Enrichr library DrugMatrix
Set type: genes differentially expressed in rat or human cells and tissues after a compound
Resource: https://ntp.niehs.nih.gov/drugmatrix/

Up-regulated or higher (298):
Echs1, Ndufb10, Rin2, Fabp7, Tubb4b, Fah, Stat3, Psmc5, Fbp1, Smad5, Apoa1, Nrep, Stmp1, Mpc1, SULT1C1, Gucy1b2, Hnrnpk, C1h11orf58, Mgst1, Kat2b, Adh4, Pdia5, Mif, Sdc2, Galnt2,
Slc25a20, Cyp2a2, Smpd1, Myh9, Hsd17b12, Cr1l, Calm2, Pgrmc1, Haao, Acadm, Selenof, Atp5pb, Atp5f1a, Glul, Vtn, Ppif, Crot, Pex11a, Gda, Adtrp, Aspg, Slc10a1, Hsd3b7, RGD1564906, Id2,
Cmbl, Gstt3, Slc22a7, Slco2b1, Il6st, Ctss, Cycs, Slc38a4, Cyp1a2, Uqcrc2, Rnase4, Gchfr, Cops4, Slc31a2, Shmt2, Tmbim6, Fads2, Gnpnat1, Abat, Dstn, Slc25a30, Hoga1, Aldh6a1, C1qbp, Fth1,
Babam2, Fh, Psme1, Rraga, Cyp8b1, Rab11a, Cisd3, Serping1, Ppcs, Mst1, Apoc1, Stradb, Ctsl, Fetub, Slc22a1, Rdh7, Gabarap, Acadl, Fads1, Ppm1b, Psmc1, Rida, Atp5mc2, Ceacam1, Gtf2b,
Nit2, Dio1, Pdk4, Psmd11, Npc2, Derl1, Chpt1, Plg, Cox5a, Pccb, Acta2, Cd302, Kdelr2, Nsdhl, Hibadh, Gne, Hspb8, Slc31a1, Kynu, Tmed7, Aadat, Ca3, Ssr1, Ugt2b15, Tmem256,
Sult1a1, Serpina3c, Pttg1ip, Stac3, Nherf1, Tpt1, Lamp1, Ang, Nfe2l2, Lrpprc, Araf, Maob, Cd14, Clcn1, Tmem176a, Ctsd, Pon1, Ebp, Ddc, Pmpca, Urod, Ctsc, Egfr, C9, C13h1orf115,
Acsl1, Sod1, Psmb3, Cltc, Agxt2, Asgr1, Cyp2e1, Slc6a18, Slc25a3, Gstm1, Gsta3, Sorbs1, Itih3, Amfr, Otc, Mtpn, Slco1a1, Akr7a3, Tmem14c, Clpx, Pdk2, Ccl5, Enpp2, Cdc50a, Cox7b, Hmgcs1,
Pgrmc2, C3, Dhrs1, Rps8, Pdia4, Prkd3, Cpq, Orm1, Churc1, Dpys, Cavin3, Psmc2, Hprt1, Akr1c14, Isca1, Pgam1, Cdh17, Fmo5, Azgp1, Tmem205, Ldha, Hao2, Lcat, Bkgd, Cyb5a,
Tmem97, Nqo1, Psme4, Cbr4, Cdo1, G6pc1, Csde1, RGD1309362, Selenop, Dhrs3, C1s, Ppp2r1b, Lypla2, Retsat, Insig2, Rack1, Psmb7, Oaf, Slc27a2, Serpina3m, Slc19a2, Pdia3, Cxcl9, Inmt, Uso1,
Tmed10, Fmo3, Slc25a10, Cxcl12, Cpb2, Serpina10, Ppp1cb, P4hb, Ca5a, Pts, Kank1, Tmt1a, Mgat4b, Selenbp1, Bcap31, Itih4, Prdx1, Srsf5, Rexo4, Gjb1, Cpt1a, Hacl1, Unc5a, Cyp1a1, Akr1d1,
Pnp, Tst, Chmp5, Masp2, Acox1, Tspan12, Mtarc2, Cd36, Agt, Slc16a1, Plekhb1, Eci3, Litaf, Tsc22d1, Plpp3, Tspan31, Coq10a, Stard7, Pgm1, Fmo1, Gsta2, Alad, Commd5, Smim14, Lypla1,
Stag1, Sdhb, Atp5mc3, RGD1565157, Tbce, St3gal6, Ephx1, Acox2, Hadh, C4bpb, Ces1c, Adh1c, Mpst, Cyp2c11, Fgb, Apoa2, Ranbp1, Nipsnap1, Sigmar1, Map2k5, Fcgrt, Cideb

Down-regulated or lower (302):
Abcb11, Abcc6, Acaa1b, Acaa2, Acsl4, Adamtsl4, Adhfe1, Adi1, Adora3, Ahcy, Akap17a, Akap4, Akt1, Alb, Alcam, Aldh3a2, Anapc11, Ankrd13c, Apcs, Apoa5, Apoe, Apoo, Arf4, Arl8b, As3mt,
Tat, Atp1b1, Atp5f1c, Atp5mc1, Atp6v0b, Avpr1a, Baat, Banf1, Bola1, Btbd1, Btf3, C4bpa, Canx, Capn15, Cbs, Ccdc47, Ccl22, Ccl6, Cd74, Cdh1, Cdkn1a, Chordc1, Cib1, Cisd1, Clk4,
Clta, Clu, Cnot8, Comt, Cox7a2l, Cp, Cpn1, Creg1, Cstb, Ctdsp1, Cth, Cxxc5, Cyp2c22, Cyp2c6, Cyp3a18, Cyp3a23-3a1, Cyp7b1, Dgat2, Diaph1, Dmgdh, Dnaja2, Dnase2b, Dnpep, Dohh, Dram2,
Dynll2, Ebpl, Eef1b2, Eef2, Ehhadh, Ei24, Enc1, Enpp3, Esd, Fabp1, Fcf1, Fkbp11, Ftcd, Furin, G0s2, Gamt, Gbe1, Gc, Gdi2, Ghdc, Gk, Glod5, Gnmt, Golga4, Grpel1,
Gys2, Hacd2, Hal, Herpud1, Hmga2, Hmgn1, Hp, Hrg, HSD3B, Hspa4, Hspa8, Hspe1, Ibsp, Icam1, Ifrd1, Igfbp2, Igfbp3, Il6r, Immt, Ing4, Inhbe, Inpp5b, Ip6k1, Ipo7, Isca2,
Itga7, Jchain, Kcna2, Khk, Klf15, Lamtor2, Larp4b, Ldhal1, LOC120101643, LOC366772, LOC685548, Ltbp4, Mbd3, Mfsd2a, Mgat3, Mgmt, Mmp2, Mrpl28, Mrpl43, Mrpl53, Mrps24, Mrps35, Mrps5, Mtch2, Naxd,
Ndufa5, Ndufb11, Ndufs7, Ndufv2, Nipsnap3a, Nit1, Nlgn2, Nme2, Nme3, Npm1, Nptxr, Nr1h4, Nubp1, Nudt4, Nupr1, Oas1k, Osgin1, Pabir1, Pah, Park7, Pawr, Pck1, Pecr, Pemt, Per1,
Perp, Pgap6, Pgk1, Phb2, Phlda3, Pigr, Pkdcc, Pklr, Plbd2, Plpp2, Pnpla2, Polg2, Polr2i, Popdc2, Ppp1r3c, Prdx4, Prodh1, Prodh2, Psma1, Psme2, Pxmp2, Pxmp4, Rab17, Rab5if, Rad23b,
Rarres2, Rbbp7, Rbp1, Rcbtb2, Rcl1, Rdh10, Rdh16, Reep6, Reln, RGD1561181, Rnaset2, Rnf10, Rnf5, Rpl10, Rpl10a, Rpl12, Rpl23, Rpl6, Rps10, Rps11, Rps15, Rps17, Rps19, Rps20, Rps3a,
Rps6, RT1-Da, Sars1, Sc5d, Scn4a, Sdf2l1, Sdf4, Sds, Selenow, Sephs2, Serbp1, Serpina3n, Serpind1, Sert1, Sft2d2, Shfl, Slc37a4, Slc38a2, Slc40a1, Slpi, Smagp, Snw1, Snx5, Sparc, Spp2,
Srrm2, Srsf11, Ssr2, Stard10, Stbd1, Sts, Stt3b, Sult1e1, Swi5, Sypl1, Tacr1, Tagln2, Taldo1, Tardbp, Tatdn2, Tbca, Tcp1, Tfrc, Thap3, Timm8a1, Tm4sf4, Tm9sf2, Tmem126a, Tmem150a, Tmem183a,
Tmem53, Tns1, Tprg1l, Trappc13, Trir, Tsc22d3, Tsku, Txn1, Ube2b, Ubqln1, Ugdh, Ugp2, UGT1A6, Upb1, Use1, Vdac3, Vegfa, Vps51, Wbp1l, Wbp2, Wfdc2, Xylb, Zfand6, Zfhx4, Zfp354a,
Zfp36l1, Zfx
